KIF1C
Homo sapiens, CM4AI KOLF21J CRISPRi Gene Perturbation Atlas, Harmonizome

Up-regulated genes (269):
AANAT, ACKR2, ACTL7A, ACY3, ADGRG1, ADGRG7, AIMP2, AKR1B15, ALAS2, ALDOB, ALOX15B, ANGPTL3, ANGPTL6, ANKRD33, APOL5, ARFIP1, ARHGAP36, ARL13A, ARSI, ASZ1, ATOH7, ATP2B3, ATP5MGL, AVPR2, B4GALNT2,
BAG3, BHMT2, BIRC7, BSND, C19orf25, C1orf141, C20orf202, C3orf52, C9, CARNS1, CAV3, CBX3, CCDC83, CCNL2, CD209, CD22, CDKN2A, CDRT15L2, CEACAM16, CEACAM20, CES1, CETP, CFAP141, CFAP299, CFHR3,
CHI3L2, CLRN1, CNGB1, COX6B1, CRBN, CRYGB, CSF2RB, CST11, CTNNBL1, CTR9, CTXN2, CTXND1, CXCR4, CYBB, CYP2C19, DEFB134, DNAI7, DRC1, DRC3, EHMT1, EOMES, EPCIP, ERAS, F5, FABP5,
FAM120C, FAM153A, FBXO39, FGFBP2, FGL1, FNDC11, FOXD4L5, FRK, FRMD7, GADD45B, GATA3, GBP3, GCNT3, GDNF, GHRH, GJB3, GJB5, GLUD2, GNRH2, GOLGA6B, GOLGA6D, GOLGA8S, GPR6, GPRC6A, GPX6,
GRAPL, GUCY2D, GYPE, H1-6, H2BW1, HBD, HBG2, HLA-DPA1, HLA-DQA1, HMGCLL1, HNRNPUL1, HTR3B, HYAL3, IGDCC3, IGSF3, IL17D, IL22RA1, IL2RB, IL31RA, IL6, ILF2, IRF9, KCNA7, KCNB1, KCNE1,
KCNK7, KCNS1, KDM5C, KLHDC9, KRT72, KRTAP5-7, L1CAM, LAMB4, LGALS12, LOC102724877, LONRF3, LORICRIN, LRP5, LSG1, LTV1, LY6G6D, LY86, LY96, LYPD5, MAGEC3, MAP3K19, MAPK6, MCCD1, MMP10, MPHOSPH6,
MRC1, MTMR11, MTMR3, MTTP, MUC13, MYH4, MYO1A, MYOM2, MZB1, NFE2L2, NIT1, NKX6-2, NPAP1, NPIPB9, NSG1, NXPE2, OPN1SW, OR14A16, OR2T8, OR52E5, PABPC1L2A, PADI6, PALLD, PC, PCDH8,
PCDHGA2, PDC, PDLIM2, PFKFB1, PGM5, PHF24, PHOSPHO1, PIMREG, PLA2G12B, PLA2G2C, PLSCR5, POLR3F, PRKCA, PRSS21, PRSS22, PRSS35, PSCA, PSG9, PTGDS, PTGFR, PTPRH, RAB41, RABL6, RBFA, RBM24,
RFPL3, RFX6, RMND1, RNASE1, RNF113B, RNF8, ROBO3, RORB, RPE65, RPL36A, RSPH10B2, RSPH4A, S100Z, SAMD5, SCNN1G, SERINC4, SERPIND1, SLC52A1, SMC4, SMIM32, SMIM36, SMIM45, SMIM5, SMPD1, SNIP1,
SOBP, SPATA4, SPINK4, SPINT3, SSTR1, STING1, SYCP2L, TBATA, TBX10, TBX5, TCERG1L, TDRD9, TICAM1, TIGIT, TIMD4, TKTL1, TM9SF1, TMCO5A, TMEM132C, TMPRSS11D, TMPRSS3, TNFRSF9, TPBGL, TPPP2, TPPP3,
TPSD1, TREX2, TRPV3, TSHZ1, TSKS, TTC36, TUBAL3, ULBP2, WEE2, WFDC9, WNK2, WT1, XKR3, ZACN, ZNF366, ZNF396, ZNF596, ZNF648, ZNF98
